# CP-645525-01-7515

Organism: Homo sapiens
Source: Harmonizome dataset CMAP Signatures of Differentially Expressed Genes for Small Molecules
Set type: small molecule perturbation
Association: gene-small molecule associations by differential expression of gene following small molecule perturbation
Measurement: gene expression by microarray

Increased expression (96):
- ABI1 (abl interactor 1)
- ACBD4 (acyl-CoA binding domain containing 4)
- ACLY (ATP citrate lyase)
- ACSL1 (acyl-CoA synthetase long chain family member 1)
- AJAP1 (adherens junctions associated protein 1)
- ALPK1 (alpha kinase 1)
- APBB3 (amyloid beta precursor protein binding family B member 3)
- ARHGAP11A (Rho GTPase activating protein 11A)
- ARHGEF17 (Rho guanine nucleotide exchange factor 17)
- ATF2 (activating transcription factor 2)
- ATOSB (atos homolog B)
- BTN2A2 (butyrophilin subfamily 2 member A2)
- CBFA2T2 (CBFA2/RUNX1 partner transcriptional co-repressor 2)
- CCDC87 (coiled-coil domain containing 87)
- CDON (cell adhesion associated, oncogene regulated)
- CLIC4 (CLIC family member 4)
- CLIP1 (CAP-Gly domain containing linker protein 1)
- CLSPN (claspin)
- CRHR1 (corticotropin releasing hormone receptor 1)
- CSTF2T (cleavage stimulation factor subunit 2 tau variant)
- CTSV (cathepsin V)
- CYB561 (cytochrome b561)
- DAPP1 (dual adaptor of phosphotyrosine and 3-phosphoinositides 1)
- DDR1-DT (DDR1 divergent transcript)
- DGCR11 (DiGeorge syndrome critical region gene 11)
- DNAH17 (dynein axonemal heavy chain 17)
- DUSP10 (dual specificity phosphatase 10)
- EPHA2 (EPH receptor A2)
- EPOR (erythropoietin receptor)
- ERN2 (endoplasmic reticulum to nucleus signaling 2)
- ESR1 (estrogen receptor 1)
- EVA1B (eva-1 homolog B)
- EXPH5 (exophilin 5)
- FKBP8 (FKBP prolyl isomerase 8)
- GLS2 (glutaminase 2)
- H2AC4 (H2A clustered histone 4)
- H3C11 (H3 clustered histone 11)
- HLA-DPA1 (major histocompatibility complex, class II, DP alpha 1)
- HLA-J (major histocompatibility complex, class I, J (pseudogene))
- HMGCS1 (3-hydroxy-3-methylglutaryl-CoA synthase 1)
- IFI35 (interferon induced protein 35)
- INSIG1 (insulin induced gene 1)
- ITGA6 (integrin subunit alpha 6)
- ITGB1 (integrin subunit beta 1)
- ITPR2 (inositol 1,4,5-trisphosphate receptor type 2)
- KLF9 (KLF transcription factor 9)
- LDB3 (LIM domain binding 3)
- LPAR2 (lysophosphatidic acid receptor 2)
- LPIN1 (lipin 1)
- LRRC49 (leucine rich repeat containing 49)
- MAPK7 (mitogen-activated protein kinase 7)
- MDM2 (MDM2 proto-oncogene)
- MEF2A (myocyte enhancer factor 2A)
- MRPL44 (mitochondrial ribosomal protein L44)
- MSL3 (MSL complex subunit 3)
- MT1H (metallothionein 1H)
- NR4A1 (nuclear receptor subfamily 4 group A member 1)
- NSD3 (nuclear receptor binding SET domain protein 3)
- OCRL (OCRL inositol polyphosphate-5-phosphatase)
- OGFR (opioid growth factor receptor)
- PAIP2B (poly(A) binding protein interacting protein 2B)
- PBXIP1 (PBX homeobox interacting protein 1)
- PCGF3 (polycomb group ring finger 3)
- PLK3 (polo like kinase 3)
- POM121 (POM121 transmembrane nucleoporin)
- POT1 (protection of telomeres 1)
- PRAMEF11 (PRAME family member 11)
- PRLR (prolactin receptor)
- PSMD11 (proteasome 26S subunit, non-ATPase 11)
- RARS1 (arginyl-tRNA synthetase 1)
- REEP2 (receptor accessory protein 2)
- RHBG (Rh family B glycoprotein)
- RRBP1 (ribosome binding protein 1)
- SEC14L4 (SEC14 like lipid binding 4)
- SLC52A1 (solute carrier family 52 member 1)
- SNIP1 (Smad nuclear interacting protein 1)
- SOX9 (SRY-box transcription factor 9)
- SPTBN1 (spectrin beta, non-erythrocytic 1)
- STX6 (syntaxin 6)
- SYNPO (synaptopodin)
- TCF7L2 (transcription factor 7 like 2)
- THBS3 (thrombospondin 3)
- TREX1 (three prime repair exonuclease 1)
- TRIM2 (tripartite motif containing 2)
- TRPM4 (transient receptor potential cation channel subfamily M member 4)
- TSC2 (TSC complex subunit 2)
- TSC22D2 (TSC22 domain family member 2)
- UBXN1 (UBX domain protein 1)
- WNK1 (WNK lysine deficient protein kinase 1)
- ZNF318 (zinc finger protein 318)
- ZNF35 (zinc finger protein 35)
- ZNF37BP (zinc finger protein 37B, pseudogene)
- ZNF609 (zinc finger protein 609)
- ZNF710 (zinc finger protein 710)
- ZNF862 (zinc finger protein 862)
- ZSCAN2 (zinc finger and SCAN domain containing 2)

Decreased expression (98):
- APOC1 (apolipoprotein C1)
- ARC (activity regulated cytoskeleton associated protein)
- ARPIN (actin related protein 2/3 complex inhibitor)
- ATP13A2 (ATPase cation transporting 13A2)
- C1orf56 (chromosome 1 open reading frame 56)
- C5 (complement C5)
- C5AR1 (complement C5a receptor 1)
- CCNE1 (cyclin E1)
- CCNL2 (cyclin L2)
- CCT6B (chaperonin containing TCP1 subunit 6B)
- CEL (carboxyl ester lipase)
- CRELD1 (CRELD disulfide isomerase 1)
- CST4 (cystatin S)
- CSTA (cystatin A)
- CYP20A1 (cytochrome P450 family 20 subfamily A member 1)
- DHODH (dihydroorotate dehydrogenase (quinone))
- DMBT1 (deleted in malignant brain tumors 1)
- DNMT3A (DNA methyltransferase 3 alpha)
- DOC2A (double C2 domain alpha)
- ELL (elongation factor for RNA polymerase II)
- EXD3 (exonuclease 3'-5' domain containing 3)
- FAP (fibroblast activation protein alpha)
- FBXW4P1 (F-box and WD repeat domain containing 4 pseudogene 1)
- FGD1 (FYVE, RhoGEF and PH domain containing 1)
- GADD45G (growth arrest and DNA damage inducible gamma)
- GFPT2 (glutamine--fructose-6-phosphate transaminase 2)
- GPR68 (G protein-coupled receptor 68)
- GPRIN2 (G protein regulated inducer of neurite outgrowth 2)
- GTF2A1 (general transcription factor IIA subunit 1)
- GUF1 (GTP binding elongation factor GUF1)
- H1-3 (H1.3 linker histone, cluster member)
- H2AC8 (H2A clustered histone 8)
- HIVEP3 (HIVEP zinc finger 3)
- HOXC5 (homeobox C5)
- HROB (homologous recombination factor with OB-fold)
- IL10RB (interleukin 10 receptor subunit beta)
- INPP1 (inositol polyphosphate-1-phosphatase)
- IRX4 (iroquois homeobox 4)
- KLK8 (kallikrein related peptidase 8)
- KREMEN2 (kringle containing transmembrane protein 2)
- KRT15 (keratin 15)
- LAMP5 (lysosome associated membrane protein 5)
- LIN7B (lin-7 cell polarity scaffold B)
- LNPEP (leucyl and cystinyl aminopeptidase)
- LRP6 (LDL receptor related protein 6)
- LRRC61 (leucine rich repeat containing 61)
- LTC4S (leukotriene C4 synthase)
- LZTS3 (leucine zipper tumor suppressor family member 3)
- MAFB (MAF bZIP transcription factor B)
- MC1R (melanocortin 1 receptor)
- MEX3C (mex-3 RNA binding family member C)
- MINDY3 (MINDY lysine 48 deubiquitinase 3)
- MRM1 (mitochondrial rRNA methyltransferase 1)
- MT3 (metallothionein 3)
- NHERF2 (NHERF family PDZ scaffold protein 2)
- NOCT (nocturnin)
- NOL10 (nucleolar protein 10)
- NOTCH4 (notch receptor 4)
- NPY5R (neuropeptide Y receptor Y5)
- OCA2 (OCA2 melanosomal transmembrane protein)
- OTUD3 (OTU deubiquitinase 3)
- PIK3R2 (phosphoinositide-3-kinase regulatory subunit 2)
- PKD2L1 (polycystin 2 like 1, transient receptor potential cation channel)
- PLCD1 (phospholipase C delta 1)
- PMP22 (peripheral myelin protein 22)
- POMT2 (protein O-mannosyltransferase 2)
- PPP1R9A (protein phosphatase 1 regulatory subunit 9A)
- PRLH (prolactin releasing hormone)
- PRRG1 (proline rich and Gla domain 1)
- PTPRM (protein tyrosine phosphatase receptor type M)
- RAB33B (RAB33B, member RAS oncogene family)
- RAB36 (RAB36, member RAS oncogene family)
- RAB8B (RAB8B, member RAS oncogene family)
- RABL3 (RAB, member of RAS oncogene family like 3)
- RASSF8 (Ras association domain family member 8)
- RCN1 (reticulocalbin 1)
- RPL23AP32 (ribosomal protein L23a pseudogene 32)
- RUSC2 (RUN and SH3 domain containing 2)
- SIPA1 (signal-induced proliferation-associated 1)
- SLC16A10 (solute carrier family 16 member 10)
- SLC25A23 (solute carrier family 25 member 23)
- SPAG4 (sperm associated antigen 4)
- ST3GAL5 (ST3 beta-galactoside alpha-2,3-sialyltransferase 5)
- STRA6 (signaling receptor and transporter of retinol STRA6)
- TBC1D2 (TBC1 domain family member 2)
- TBC1D31 (TBC1 domain family member 31)
- TCTN2 (tectonic family member 2)
- TMPRSS4 (transmembrane serine protease 4)
- TOP6BL (TOP6B like initiator of meiotic double strand breaks)
- TSC22D4 (TSC22 domain family member 4)
- ZC3H3 (zinc finger CCCH-type containing 3)
- ZMAT5 (zinc finger matrin-type 5)
- ZNF136 (zinc finger protein 136)
- ZNF211 (zinc finger protein 211)
- ZNF219 (zinc finger protein 219)
- ZNF446 (zinc finger protein 446)
- ZNF586 (zinc finger protein 586)
- ZNF623 (zinc finger protein 623)
